Organism: Homo sapiens
Source: CM4AI KOLF21J CRISPRi Gene Perturbation Atlas, Harmonizome

Up-regulated genes (250):
ACSBG2, ACSL5, ADGRD1, AIDA, AKAP14, AKR7A3, ALDH3B1, ALG5, ALLC, AMPH, ANKRD35, ANO3, ANXA5, APBB1IP, ARHGAP20, ARL9, ART1, ASB15, ASCL1, ASDURF, AVP, AVPR2, AZU1, BCAS1, BCOR,
BHLHE40, BIK, BTNL9, C20orf202, C8orf74, CAMP, CASP10, CCDC92, CCN3, CCNO, CCR8, CD274, CDH10, CDKN2A, CHORDC1, CIMAP2, CLBA1, CLNK, COG3, COL20A1, CPA5, CPB1, CPLANE2, CPN1, CRYGA,
CRYL1, CSTL1, CT55, DNAH12, DNAI7, DNAJB13, DRC5, DTNB, EDAR, EDC4, EFCAB3, EOMES, EYA4, FAIM2, FAM135B, FAM151A, FAM90A1, FAM9B, FCN3, FGF11, FMR1NB, GARIN1A, GBP3, GBX1, GDAP1,
GGN, GJD2, GNLY, GNRHR, GOLGA6L4, GOLGA8R, GPR180, GRIN2C, GUCY2D, GYPB, HAPLN2, HEATR9, HEG1, HEPN1, HIC1, ICAM5, IER2, IER5L, IFIT2, IGSF22, IL17RC, IL27, IMPDH2, INSYN2A, ITGA8,
ITGAD, IZUMO4, KCNE2, KCNJ15, KCNJ5, KLK5, KMT2C, KRIT1, LARP1, LCNL1, LEPROTL1, LOX, LPAR3, LPO, LRRC34, LRRC4B, LRTM2, LY6H, LY6K, LYST, MAGEB1, MAGEC3, MAPK14, MB, MBD3L3,
MC5R, MIER1, MMP17, MOGAT3, MS4A5, MS4A6E, MZB1, MZT2B, NAT16, NCR3, NDUFB11, NFIX, NIPAL4, NLRP1, NOS1AP, NOTCH2NLR, NOTCH4, NPPA, NUTM2A, NWD1, NXPH3, OLIG3, OPRL1, OR13H1, OR2AT4,
OR56A3, OR9Q1, OSBPL2, OXGR1, PABIR1, PAG1, PBX1, PCDHAC1, PCSK2, PDE9A, PIGN, PIP4P2, PITX3, PIWIL3, PLA2G2A, PLA2G4D, PLIN4, PNLIPRP3, POMT2, POTEI, POU3F3, PPBP, PPP1R3C, PROZ, PRSS21,
PSD4, PTGDR, PTGER1, PTGER3, PTK6, RBM24, RBM44, RNF227, S100A1, S100G, SAMD11, SBSN, SERPINA11, SERPINC1, SFSWAP, SGPP2, SH2D7, SIGLEC15, SKOR1, SLC16A6, SLC22A12, SLC36A2, SLC5A9, SLC6A13, SLC9C2,
SMIM17, SMPD2, SMPD3, SNAP23, SNTG2, SOWAHB, SP140, SPDYE12, SPOCK3, SPRR2F, STRIT1, STX11, SULT2A1, SULT6B1, SVOP, SYTL3, TAF9B, TAS1R3, TAS2R13, TBC1D10A, TBX22, TFCP2L1, TGM4, TIFA, TLCD2,
TMC3, TMEM196, TMEM212, TMEM213, TMEM275, TMEM88, TNFRSF13B, TNS3, TRAPPC3L, TRIM72, TRPM2, TSKS, TTC29, TTC36, UPB1, VHLL, VWA8, WFDC5, XK, ZAR1, ZCCHC24, ZNF285, ZNF446, ZNF593OS, ZNF648

Silenced gene: MAPRE1
